Ouabain (Octahydrate)_NCI-H2030
Homo sapiens, Harmonizome dataset Tahoe Therapeutics Tahoe 100M Perturbation Atlas

Ouabain (Octahydrate) perturbation in NCI-H2030 cell line (Tahoe Therapeutics)

Set type: drug perturbation
Association: gene-drug perturbation associations by differential expression of gene following drug perturbation
Measurement: gene expression by RNA-seq

Increased expression (100):
- ERO1A (endoplasmic reticulum oxidoreductase 1 alpha)
- FTH1 (ferritin heavy chain 1)
- VIM (vimentin)
- THSD4 (thrombospondin type 1 domain containing 4)
- IGFBP3 (insulin like growth factor binding protein 3)
- MCL1 (MCL1 apoptosis regulator, BCL2 family member)
- IGF2 (insulin like growth factor 2)
- EGR1 (early growth response 1)
- GAPDH (glyceraldehyde-3-phosphate dehydrogenase)
- PYGL (glycogen phosphorylase L)
- HSPA5 (heat shock protein family A (Hsp70) member 5)
- RAB7A (RAB7A, member RAS oncogene family)
- CMIP (c-Maf inducing protein)
- P4HB (prolyl 4-hydroxylase subunit beta)
- ACTG1 (actin gamma 1)
- LOC102724023 (glutamine amidotransferase class 1 domain containing 3B)
- CXCL8 (C-X-C motif chemokine ligand 8)
- IGFBP4 (insulin like growth factor binding protein 4)
- LDHA (lactate dehydrogenase A)
- SHANK2 (SH3 and multiple ankyrin repeat domains 2)
- COPA (coat protein complex I subunit alpha)
- PITPNC1 (phosphatidylinositol transfer protein cytoplasmic 1)
- TPM4 (tropomyosin 4)
- ANGPTL4 (angiopoietin like 4)
- HLA-B (major histocompatibility complex, class I, B)
- PHLDB2 (pleckstrin homology like domain family B member 2)
- PFN1 (profilin 1)
- FLNB (filamin B)
- ARHGAP26 (Rho GTPase activating protein 26)
- POTEF (POTE ankyrin domain family member F)
- MTHFD1L (methylenetetrahydrofolate dehydrogenase (NADP+ dependent) 1 like)
- KCNMA1 (potassium calcium-activated channel subfamily M alpha 1)
- SRGAP1 (SLIT-ROBO Rho GTPase activating protein 1)
- ASH1L (ASH1 like histone lysine methyltransferase)
- HNRNPC (heterogeneous nuclear ribonucleoprotein C)
- DOCK4 (dedicator of cytokinesis 4)
- THBS1 (thrombospondin 1)
- ROBO2 (roundabout guidance receptor 2)
- SERPINE2 (serpin family E member 2)
- IL6 (interleukin 6)
- FOS (Fos proto-oncogene, AP-1 transcription factor subunit)
- TMSB10 (thymosin beta 10)
- HLA-A (major histocompatibility complex, class I, A)
- NAV3 (neuron navigator 3)
- UBASH3B (ubiquitin associated and SH3 domain containing B)
- PPP3CA (protein phosphatase 3 catalytic subunit alpha)
- FOSB (FosB proto-oncogene, AP-1 transcription factor subunit)
- SLC4A7 (solute carrier family 4 member 7)
- ARIH1 (ariadne RBR E3 ubiquitin protein ligase 1)
- INHBA (inhibin subunit beta A)
- HERC4 (HECT and RLD domain containing E3 ubiquitin protein ligase 4)
- S100A6 (S100 calcium binding protein A6)
- POLR2A (RNA polymerase II subunit A)
- TMEM87A (transmembrane protein 87A)
- ADM (adrenomedullin)
- INO80 (INO80 complex ATPase subunit)
- EGFR (epidermal growth factor receptor)
- PTK2 (protein tyrosine kinase 2)
- EXT1 (exostosin glycosyltransferase 1)
- OSMR (oncostatin M receptor)
- CITED2 (Cbp/p300 interacting transactivator with ED-rich tail 2)
- AK1 (adenylate kinase 1)
- NF1 (neurofibromin 1)
- KAT6B (lysine acetyltransferase 6B)
- KYNU (kynureninase)
- ACTN1 (actinin alpha 1)
- BASP1 (brain abundant membrane attached signal protein 1)
- ABL2 (ABL proto-oncogene 2, non-receptor tyrosine kinase)
- RASAL2 (RAS protein activator like 2)
- MKLN1 (muskelin 1)
- RRP12 (ribosomal RNA processing 12 homolog)
- LAMC2 (laminin subunit gamma 2)
- PPP1R15A (protein phosphatase 1 regulatory subunit 15A)
- PMEPA1 (prostate transmembrane protein, androgen induced 1)
- MYO1E (myosin IE)
- MOK (MOK protein kinase)
- USP36 (ubiquitin specific peptidase 36)
- EIF4A3 (eukaryotic translation initiation factor 4A3)
- BRD2 (bromodomain containing 2)
- TAGLN2 (transgelin 2)
- MAML3 (mastermind like transcriptional coactivator 3)
- HMGA2 (high mobility group AT-hook 2)
- FBXL2 (F-box and leucine rich repeat protein 2)
- SUPT3H (SPT3 homolog, SAGA and STAGA complex component)
- PTPN14 (protein tyrosine phosphatase non-receptor type 14)
- MYADM (myeloid associated differentiation marker)
- PTPRJ (protein tyrosine phosphatase receptor type J)
- TGM2 (transglutaminase 2)
- CNOT1 (CCR4-NOT transcription complex subunit 1)
- ZC3HAV1 (zinc finger CCCH-type containing, antiviral 1)
- SLC35F3 (solute carrier family 35 member F3)
- MT2A (metallothionein 2A)
- CSNK1E (casein kinase 1 epsilon)
- JUP (junction plakoglobin)
- RHOA (ras homolog family member A)
- PCED1B (PC-esterase domain containing 1B)
- SPOCK1 (SPARC (osteonectin), cwcv and kazal like domains proteoglycan 1)
- CYP1B1 (cytochrome P450 family 1 subfamily B member 1)
- VMP1 (vacuole membrane protein 1)
- CD99 (CD99 molecule (Xg blood group))

Decreased expression (100):
- PM20D1 (peptidase M20 domain containing 1)
- GRAMD1B (GRAM domain containing 1B)
- PDE4D (phosphodiesterase 4D)
- TXNRD1 (thioredoxin reductase 1)
- FTL (ferritin light chain)
- RPS2 (ribosomal protein S2)
- RPL19 (ribosomal protein L19)
- AKAP12 (A-kinase anchoring protein 12)
- LANCL1 (LanC like glutathione S-transferase 1)
- RPS12 (ribosomal protein S12)
- NPM1 (nucleophosmin 1)
- ERRFI1 (ERBB receptor feedback inhibitor 1)
- ASPH (aspartate beta-hydroxylase)
- PTMA (prothymosin alpha)
- RPL23 (ribosomal protein L23)
- WWOX (WW domain containing oxidoreductase)
- TPM3 (tropomyosin 3)
- PTP4A1 (protein tyrosine phosphatase 4A1)
- HNRNPA2B1 (heterogeneous nuclear ribonucleoprotein A2/B1)
- RTN4 (reticulon 4)
- SPTBN1 (spectrin beta, non-erythrocytic 1)
- KTN1 (kinectin 1)
- RPL7 (ribosomal protein L7)
- RPLP1 (ribosomal protein lateral stalk subunit P1)
- FGB (fibrinogen beta chain)
- TFPI2 (tissue factor pathway inhibitor 2)
- PFDN2 (prefoldin subunit 2)
- KIF5B (kinesin family member 5B)
- HSPA8 (heat shock protein family A (Hsp70) member 8)
- YBX3 (Y-box binding protein 3)
- HNRNPU (heterogeneous nuclear ribonucleoprotein U)
- TM4SF1 (transmembrane 4 L six family member 1)
- RAD21 (RAD21 cohesin complex component)
- UBR5 (ubiquitin protein ligase E3 component n-recognin 5)
- ITGB1 (integrin subunit beta 1)
- TPD52 (tumor protein D52)
- CRIM1 (cysteine rich transmembrane BMP regulator 1)
- RPS8 (ribosomal protein S8)
- RPS27A (ribosomal protein S27a)
- RPS25 (ribosomal protein S25)
- RPL4 (ribosomal protein L4)
- TNPO1 (transportin 1)
- TOP2A (DNA topoisomerase II alpha)
- DYNC1H1 (dynein cytoplasmic 1 heavy chain 1)
- CALM2 (calmodulin 2)
- RPL36 (ribosomal protein L36)
- EIF1 (eukaryotic translation initiation factor 1)
- MIS18BP1 (MIS18 binding protein 1)
- MATR3 (matrin 3)
- AP2B1 (adaptor related protein complex 2 subunit beta 1)
- CYP24A1 (cytochrome P450 family 24 subfamily A member 1)
- NAMPT (nicotinamide phosphoribosyltransferase)
- HSP90AB1 (heat shock protein 90 alpha family class B member 1)
- KDM3A (lysine demethylase 3A)
- PLOD2 (procollagen-lysine,2-oxoglutarate 5-dioxygenase 2)
- NAP1L1 (nucleosome assembly protein 1 like 1)
- SEMA3C (semaphorin 3C)
- RPL26 (ribosomal protein L26)
- NCKAP1 (NCK associated protein 1)
- RPL37A (ribosomal protein L37a)
- RPS6 (ribosomal protein S6)
- RPL17-C18orf32 (RPL17-C18orf32 readthrough)
- MACF1 (microtubule actin crosslinking factor 1)
- HSP90B1 (heat shock protein 90 beta family member 1)
- HNRNPH1 (heterogeneous nuclear ribonucleoprotein H1)
- AHR (aryl hydrocarbon receptor)
- PRPF40A (pre-mRNA processing factor 40A)
- PRKDC (protein kinase, DNA-activated, catalytic subunit)
- MAP4K5 (mitogen-activated protein kinase kinase kinase kinase 5)
- CLTC (clathrin heavy chain)
- TBC1D8 (TBC1 domain family member 8)
- EEF1A1 (eukaryotic translation elongation factor 1 alpha 1)
- NCEH1 (neutral cholesterol ester hydrolase 1)
- TAF1D (TATA-box binding protein associated factor, RNA polymerase I subunit D)
- RPS19 (ribosomal protein S19)
- NFE2L2 (NFE2 like bZIP transcription factor 2)
- RNF145 (ring finger protein 145)
- ARHGEF12 (Rho guanine nucleotide exchange factor 12)
- CTNNA1 (catenin alpha 1)
- RPL12 (ribosomal protein L12)
- XPO1 (exportin 1)
- CFLAR (CASP8 and FADD like apoptosis regulator)
- PDE8A (phosphodiesterase 8A)
- RBM39 (RNA binding motif protein 39)
- EPB41L2 (erythrocyte membrane protein band 4.1 like 2)
- RPL37 (ribosomal protein L37)
- RPS17 (ribosomal protein S17)
- RPS21 (ribosomal protein S21)
- CANX (calnexin)
- RPS3 (ribosomal protein S3)
- RPS20 (ribosomal protein S20)
- RPL5 (ribosomal protein L5)
- ARID1B (AT-rich interaction domain 1B)
- DNAJC5 (DnaJ heat shock protein family (Hsp40) member C5)
- MGAT5 (alpha-1,6-mannosylglycoprotein 6-beta-N-acetylglucosaminyltransferase)
- MYH9 (myosin heavy chain 9)
- PHF3 (PHD finger protein 3)
- CCNY (cyclin Y)
- MNAT1 (MNAT1 component of CDK activating kinase)
- HSPA4 (heat shock protein family A (Hsp70) member 4)
